levocabastine-7009
Homo sapiens, Harmonizome dataset CMAP Signatures of Differentially Expressed Genes for Small Molecules

Set type: small molecule perturbation
Association: gene-small molecule associations by differential expression of gene following small molecule perturbation
Measurement: gene expression by microarray

Increased expression (99):
ABHD6, ADAM23, ADAMTS13, ANKZF1, ARIH2, CADM3, CC2D1A, CCPG1, CHD3, CHST10, CLASP2, CRYBG2, CTSK, CUZD1, DELE1, DIXDC1, DNAJB12, ELK4, FAAH, FCER1A, FGD1, FGF6, G3BP1, GADD45B, GASK1B,
GJB3, GNA14, GOSR2, GSAP, HDAC4, HERC6, IDS, IL11, ING4, INKA2, IPO8, ITM2C, KCNJ3, KCNS1, KLK5, KREMEN2, KRT6B, KYAT1, LHX6, LOC642236, LRRC40, LZTR1, MAP3K12, MAP4, MCM3AP,
MEGF9, MFAP3L, MINDY1, OTUD3, PAWR, PCDHB13, PDGFA, PIK3R5, PITX1, PKNOX1, PLAGL1, PLCD1, PLEKHM1, PLTP, POLG, PRAMEF11, PRELID3A, PRRG4, PRSS53, RAP2B, RPGR, RSL1D1, SCRN3, SETD4, SFXN3,
SLC1A7, SLC4A4, SLC9D1, SPAG4, STAT5B, STBD1, STYK1, TAB1, TAFAZZIN, TCL1B, TLE1, TM2D1, TNKS, TRAPPC14, TRD, TUBA3C, TWF1, UPP1, USB1, USP22, WBP2, ZBTB14, ZNF324, ZNF576

Decreased expression (98):
- DGKZ (diacylglycerol kinase zeta)
- NES (nestin)
- TUBA3D (tubulin alpha 3d)
- BMP4 (bone morphogenetic protein 4)
- METTL16 (methyltransferase 16, RNA N6-adenosine)
- ZC3H3 (zinc finger CCCH-type containing 3)
- C14orf132 (chromosome 14 open reading frame 132)
- BATF (basic leucine zipper ATF-like transcription factor)
- DGCR11 (DiGeorge syndrome critical region gene 11)
- GCC1 (GRIP and coiled-coil domain containing 1)
- EEF1AKMT3 (EEF1A lysine methyltransferase 3)
- H2AC14 (H2A clustered histone 14)
- TRIM5 (tripartite motif containing 5)
- DHX38 (DEAH-box helicase 38)
- GBF1 (golgi brefeldin A resistant guanine nucleotide exchange factor 1)
- CSAD (cysteine sulfinic acid decarboxylase)
- NFKBIE (NFKB inhibitor epsilon)
- GAB2 (GRB2 associated binding protein 2)
- SLC9A1 (solute carrier family 9 member A1)
- MYL5 (myosin light chain 5)
- ULBP2 (UL16 binding protein 2)
- IRF9 (interferon regulatory factor 9)
- NKAIN1 (sodium/potassium transporting ATPase interacting 1)
- SLC16A2 (solute carrier family 16 member 2)
- PSME3IP1 (proteasome activator subunit 3 interacting protein 1)
- RNF31 (ring finger protein 31)
- WDR37 (WD repeat domain 37)
- TWF2 (twinfilin actin binding protein 2)
- FA2H (fatty acid 2-hydroxylase)
- YEATS2 (YEATS domain containing 2)
- LMCD1 (LIM and cysteine rich domains 1)
- MBOAT2 (membrane bound glycerophospholipid O-acyltransferase 2)
- LRRC49 (leucine rich repeat containing 49)
- CREB3L2 (cAMP responsive element binding protein 3 like 2)
- TNRC6B (trinucleotide repeat containing adaptor 6B)
- INF2 (inverted formin 2)
- BAHD1 (bromo adjacent homology domain containing 1)
- CLSPN (claspin)
- YEATS4 (YEATS domain containing 4)
- NBEAL2 (neurobeachin like 2)
- LAMA3 (laminin subunit alpha 3)
- DAPP1 (dual adaptor of phosphotyrosine and 3-phosphoinositides 1)
- JMJD1C (jumonji domain containing 1C)
- MRNIP (MRN complex interacting protein)
- AP1B1 (adaptor related protein complex 1 subunit beta 1)
- ATP8B2 (ATPase phospholipid transporting 8B2)
- ZNF586 (zinc finger protein 586)
- ZNF276 (zinc finger protein 276)
- ZKSCAN3 (zinc finger with KRAB and SCAN domains 3)
- CUEDC1 (CUE domain containing 1)
- TOPORS (TOP1 binding arginine/serine rich protein, E3 ubiquitin ligase)
- KCNK15 (potassium two pore domain channel subfamily K member 15)
- ANKEF1 (ankyrin repeat and EF-hand domain containing 1)
- RFTN1 (raftlin, lipid raft linker 1)
- CHAC1 (ChaC glutathione specific gamma-glutamylcyclotransferase 1)
- ZNF143 (zinc finger protein 143)
- IRF2BP1 (interferon regulatory factor 2 binding protein 1)
- ACTMAP (actin maturation protease)
- GLB1L2 (galactosidase beta 1 like 2)
- SLC29A2 (solute carrier family 29 member 2)
- MTCL1 (microtubule crosslinking factor 1)
- EFNA3 (ephrin A3)
- NINL (ninein like)
- ANXA1 (annexin A1)
- KRT8P12 (keratin 8 pseudogene 12)
- LRP3 (LDL receptor related protein 3)
- LHFPL2 (LHFPL tetraspan subfamily member 2)
- EIF4ENIF1 (eukaryotic translation initiation factor 4E nuclear import factor 1)
- TESK2 (testis associated actin remodelling kinase 2)
- ZNHIT2 (zinc finger HIT-type containing 2)
- H2BC10 (H2B clustered histone 10)
- SECISBP2 (SECIS binding protein 2)
- NEIL3 (nei like DNA glycosylase 3)
- OLFML3 (olfactomedin like 3)
- AKR1C3 (aldo-keto reductase family 1 member C3)
- FUZ (fuzzy planar cell polarity protein)
- GALNT11 (polypeptide N-acetylgalactosaminyltransferase 11)
- CAMTA2 (calmodulin binding transcription activator 2)
- FUT1 (fucosyltransferase 1 (H blood group))
- MFSD12 (major facilitator superfamily domain containing 12)
- ITPKC (inositol-trisphosphate 3-kinase C)
- GAREM1 (GRB2 associated regulator of MAPK1 subtype 1)
- LSM14B (LSM family member 14B)
- RANGRF (RAN guanine nucleotide release factor)
- COQ8A (coenzyme Q8A)
- CEP85 (centrosomal protein 85)
- DNAJB4 (DnaJ heat shock protein family (Hsp40) member B4)
- SCAMP4 (secretory carrier membrane protein 4)
- WDR4 (WDR4 tRNA N7-guanosine methyltransferase non-catalytic subunit)
- RPL13P5 (ribosomal protein L13 pseudogene 5)
- GTPBP2 (GTP binding protein 2)
- DYNC2H1 (dynein cytoplasmic 2 heavy chain 1)
- CTDSP1 (CTD small phosphatase 1)
- ZNF654 (zinc finger protein 654)
- TRMT13 (tRNA methyltransferase 13)
- SGK1 (serum/glucocorticoid regulated kinase 1)
- TTLL1 (TTL family tubulin polyglutamylase complex subunit L1)
- PPP1R26 (protein phosphatase 1 regulatory subunit 26)
